Organism: Homo sapiens
Source: CM4AI KOLF21J CRISPRi Gene Perturbation Atlas, Harmonizome

Up-regulated genes (266):
TRIM11, AQP10, CSF1R, PAX3, FLACC1, TSPAN1, STAC, KISS1, KCNT1, POLN, PKD2L1, RAD9A, PEPD, RBBP8NL, GOLGA8M, CD68, GNG13, ROPN1B, TMEM271, MYG1, IL15RA, PBOV1, NUDT18, MTMR11, ZNF503,
EGR3, SOX30, FXYD3, BSX, CD160, TTC36, HRH4, SPINT3, ARMH2, QRFPR, LILRB3, SLC17A6, C6, C2CD4D, ALLC, CHRNB4, CAMK4, PCDHB4, SLC37A3, SMIM43, PTPN20, OR1L8, CDKN1C, MAGOHB, MEOX1,
MAEA, LRRC26, CASQ2, SDR42E2, C9, BMP10, CD8A, APOH, PLIN4, NFKBIA, GHRL, PCARE, IFT43, EIF3B, SPATA6, STK16, SRF, B3GNT8, RGPD1, HCRT, STAP1, MYL3, OR13G1, FGL2, NOD2,
HTR4, C11orf16, C10orf90, PI15, TMEM183A, RNF128, MID2, SCRG1, C1orf105, PAX6, GPRC5B, RAB8B, OR4N2, MC5R, SEC23IP, AIFM1, TMEM214, ZNF470, LRRC36, RAB6B, CATSPERD, ZNF396, SHCBP1L, AFF1, CYBB,
ANKRD10, PVRIG, TCEAL3, TGM7, CDH17, NRGN, NUTM2A, MAL, LAMB3, SYF2, PCDH8, PNLIPRP2, CTRB1, CYP1B1, PRB4, EIF4A2, CFAP276, DAW1, MEIS2, HYAL3, ZBTB43, CFAP184, RGSL1, CIROZ, PTGDR2,
HAPLN2, GABRR3, KCNV2, PCDHA2, UTRN, CD1C, RAET1E, EML1, CYTIP, F3, FKBP1C, SAMD15, CEBPA, RRM2B, EGR2, THAP2, CLEC18A, ACER1, GPT, KLHL41, ZNF184, PARVG, TRMT6, TRIOBP, TMPRSS11F,
KY, DSC2, ATP6V0A4, CLEC20A, SIM2, RNF227, SH3TC1, SLC39A5, SINHCAF, OTOP2, SPMIP11, PRRT4, ELP1, TPBGL, C4orf17, SSTR5, MLN, TMEM40, PCDHA7, TPPP, SLX1A, CIMAP1C, SNTB2, SLC6A2, CSTA,
DRC12, TMEM89, OPRK1, PREPL, SLC6A3, CYSLTR1, C2CD4B, EQTN, PRR18, COX7A1, POTEI, KCNA5, OSR2, SMIM40, UQCRH, PACS2, MIA3, CIMAP1B, SLC27A3, ENTHD1, COX7B2, EPHA7, IL10RA, NLRP10, SLC9A3,
TMCO2, RCL1, PTGR2, TAL1, LCLAT1, SIAH3, CCNB1IP1, TFAP4, SOSTDC1, HHEX, CIST1, PTGDS, TRAPPC3L, HLA-DMB, ELAVL4, HCST, ITGAE, NUTM2F, ZCCHC7, DMRT2, RPEL1, CAGE1, ASGR2, TRIM50, PDCD1,
SRMS, CXCL2, TEX53, SPMIP9, POPDC2, TET1, LRRC74B, ANXA8, CITED1, ERVV-1, RSPH10B2, JUN, RHCE, PUS10, SEC14L3, POU2AF1, OR2AT4, CFAP97D2, IRF5, TP53BP1, CTSO, AGAP2, CFAP99, MIA, PDZRN4,
CEACAM8, OOSP3, STYXL2, CMTM5, FNDC5, GPRC6A, OR2AG2, REP15, CATSPERH, LORICRIN, TMEM69, TSC22D2, AP1AR, ZNF846, CBLIF, COL6A5

Silenced gene: CASC3
